Silenced gene: PANX2
Species: Homo sapiens
Database: CM4AI KOLF21J CRISPRi Gene Perturbation Atlas, Harmonizome

Up-regulated genes (194):
SLC6A4, TRAPPC8, THEM5, BMX, PXDC1, RETNLB, CD80, COXFA4L2, BMPR2, IRX4, GSC, ZSCAN10, OLFM4, NRN1, SAMD15, SCN2B, MYOZ2, MRPL13, HSP90AA1, ABCA8, FAM120C, RD3, WDR64, YEATS4, LOC124901449,
ADAMTSL2, GNG13, GARIN6, PRELP, OSR1, CPB1, SLC17A2, CCDC177, TECPR1, TREML2, STARD8, P2RY10, FCER1G, THBS3, SEPHS1, CRYBB2, GLRA3, CFAP184, IL5, MYOG, GAL3ST2, PEAK3, COPS3, FAM177B, CROCC2,
MYBPHL, KCNE1, CISH, GLUD2, RPS6KA6, LMAN1L, ALX4, CUL4B, EPO, IL31RA, PAGE4, MRC1, PECAM1, ZNF664-RFLNA, DEFB107B, ASCL5, CDK5R2, ERICH4, NUGGC, AVP, DIRAS3, UGGT2, TRMT2B, HLA-DQB2, COPS8,
MMP12, ULK4, PPEF2, CACNA1A, NPM1, LAMP5, TMEM121, ALPG, ZNF250, MEIS1, FOXN4, PDCD1LG2, CD320, PASK, APOC2, TYROBP, PRSS37, C15orf62, SBK3, PASD1, A3GALT2, MYH13, SERPINB3, H1-6, ADH1A,
LCN2, DMRTC1B, PSME3IP1, GDI1, ELMO1, S100A3, FOXS1, LYZL4, RIMS4, SMIM8, PCDHB8, CRB3, ANKRD61, OCM, DNAJC22, SDR42E2, CCT7, PCDHGB4, NXPE1, CFAP126, CD28, GDF9, MSC, COPS2, NAA11,
KHDC3L, PTK6, CCR6, LOC124906892, APOA5, EVI2A, NKX6-1, TNIP3, DEFB108B, CCN5, LRRC71, PLEKHG7, PCDHGA4, FBXO40, FAM168B, IDH3A, HLA-F, STING1, POPDC2, PCDHGB3, AOC1, SERTM2, MYO16, NKIRAS2, LRRC74B,
STON2, GJB3, AK8, TERB1, OLIG1, SIRPB2, LRRD1, LSM3, BMP3, GALNT15, DUOXA1, MB21D2, MYO1D, BAG2, SEC24C, SPDYE11, DOK7, ZNF614, TPRG1, CASP5, CTRB1, MINAR2, SERF1B, PPIA, C6,
NAPSA, IGSF22, SCNN1B, PAX2, CACNG1, ASCL1, PTGS1, PSORS1C1, TXLNB, THOC2, SLC5A5, KRT77, ULBP1, SHC4, CAPNS2, PTPN20, SH2B1, TEX48, KIF6
